Organism: Mus musculus
Source: Enrichr library HDSigDB Mouse 2021
Set type: gene signatures collected for Huntington's disease research
Resource: https://www.hdinhd.org/

Genes (15):
- Abhd17c (abhydrolase domain containing 17C)
- Ahnak (AHNAK nucleoprotein)
- Arl6ip4 (ADP-ribosylation factor-like 6 interacting protein 4)
- Cast (calpastatin)
- Cct4 (chaperonin containing TCP1 subunit 4)
- Clip1 (CAP-GLY domain containing linker protein 1)
- Itpkc (inositol 1,4,5-trisphosphate 3-kinase C)
- Kalrn (kalirin, RhoGEF kinase)
- Ly6d (lymphocyte antigen 6 family member D)
- Psd3 (pleckstrin and Sec7 domain containing 3)
- Psmc3 (proteasome (prosome, macropain) 26S subunit, ATPase 3)
- Rap1b (RAS related protein 1b)
- Tex264 (testis expressed gene 264 ER-phagy receptor)
- Tmem192 (transmembrane protein 192)
- Ulk1 (unc-51 like kinase 1)

Gene list: Down-regulated Proteins In The Heart Of 10 Mon HD Q175 Vs Q20 Mice PXD010958
